Organism: Homo sapiens
Source: Enrichr library LINCS L1000 Chem Pert
Set type: genes differentially expressed after treatment with a drug or compound
Resource: https://clue.io/

Up-regulated or higher (25):
- AASS (aminoadipate-semialdehyde synthase)
- ADAMTS8 (ADAM metallopeptidase with thrombospondin type 1 motif 8)
- ADH5 (alcohol dehydrogenase 5 (class III), chi polypeptide)
- ALG12 (ALG12 alpha-1,6-mannosyltransferase)
- ALMS1 (ALMS1 centrosome and basal body associated protein)
- APOA1 (apolipoprotein A1)
- BATF (basic leucine zipper ATF-like transcription factor)
- CA5BP1 (carbonic anhydrase 5B pseudogene 1)
- CEP164 (centrosomal protein 164)
- CLEC16A (C-type lectin domain containing 16A)
- DPY19L2P2 (DPY19L2 pseudogene 2)
- ERAL1 (Era like 12S mitochondrial rRNA chaperone 1)
- GADD45B (growth arrest and DNA damage inducible beta)
- GHR (growth hormone receptor)
- GRN (granulin precursor)
- IL22RA1 (interleukin 22 receptor subunit alpha 1)
- KBTBD11 (kelch repeat and BTB domain containing 11)
- L1CAM (L1 cell adhesion molecule)
- NAXD (NAD(P)HX dehydratase)
- NPAS1 (neuronal PAS domain protein 1)
- NR2E3 (nuclear receptor subfamily 2 group E member 3)
- PLCE1 (phospholipase C epsilon 1)
- PPP1R14B (protein phosphatase 1 regulatory inhibitor subunit 14B)
- PVALB (parvalbumin)
- PVR (PVR cell adhesion molecule)

Down-regulated or lower (5):
DSP, IKBKE, ELK4, CHD3, FEZ2

Set: CPC004 VCAP 24H-rottlerin-10.0
